# piperidolate

Organism: Homo sapiens
Source: DSigDB
Evidence: expression signature from Connectivity Map microarrays

Down in HL60 cells (19):
ATM, CASP2, DLST, GUSBP3, GUSBP9, HMGCS1, LAMP1, LINC00273, LOC100653061, MED18, PCNX1, POLR2J2, POLR2J3, POLR2J4, PTP4A1, RAD23B, TMPO, UPK3BL1, WSB1

Up in HL60 cells (2):
LOC441155, ZC3H11A

Up in MCF7 cells (1):
- IFIT1 (interferon induced protein with tetratricopeptide repeats 1)
